LJP009 A375 24H-SB-239063-3.33
Homo sapiens, Enrichr library LINCS L1000 Chem Pert

Set type: genes differentially expressed after treatment with a drug or compound
Resource: https://clue.io/

Up-regulated or higher (39):
MAP7 RPL38 NLRP2 MPP1 MYL9 EZR IDO1 PDE4B CHI3L1 AMD1 MT1M CXCL9 KCNMA1 TSPAN8 SCRG1 PAPSS2 PFKL GLUL C6orf62 CD52 CLU TWF1 MME ID3 PDLIM1
ID1 CLIC4 EFNB2 CD24 TP53 KHDRBS3 CKB BMP2 RPS11 TSC22D1 REEP1 FHL1 PTX3 TGFB1

Down-regulated or lower (43):
- GOLGA8B (golgin A8 family member B)
- ERP44 (endoplasmic reticulum protein 44)
- CX3CR1 (C-X3-C motif chemokine receptor 1)
- SDF2L1 (stromal cell derived factor 2 like 1)
- ADCY1 (adenylate cyclase 1)
- THBS2 (thrombospondin 2)
- SCGB2A2 (secretoglobin family 2A member 2)
- VCAN (versican)
- TEX10 (testis expressed 10)
- GNAS (GNAS complex locus)
- BEX1 (brain expressed X-linked 1)
- GOLGA8A (golgin A8 family member A)
- SCGB1D2 (secretoglobin family 1D member 2)
- COL10A1 (collagen type X alpha 1 chain)
- ADH1B (alcohol dehydrogenase 1B (class I), beta polypeptide)
- CRELD2 (CRELD disulfide isomerase 2)
- SLPI (secretory leukocyte peptidase inhibitor)
- SERPINB2 (serpin family B member 2)
- LCN2 (lipocalin 2)
- MEIS1 (Meis homeobox 1)
- CHGB (chromogranin B)
- PDIA3 (protein disulfide isomerase family A member 3)
- HLA-B (major histocompatibility complex, class I, B)
- PNMA8A (PNMA family member 8A)
- TNIP1 (TNFAIP3 interacting protein 1)
- MELK (maternal embryonic leucine zipper kinase)
- GREB1 (growth regulating estrogen receptor binding 1)
- C3 (complement C3)
- CXCL8 (C-X-C motif chemokine ligand 8)
- PDGFD (platelet derived growth factor D)
- EDN3 (endothelin 3)
- TFF1 (trefoil factor 1)
- SERPINA1 (serpin family A member 1)
- TFF3 (trefoil factor 3)
- COL1A1 (collagen type I alpha 1 chain)
- PSMB9 (proteasome 20S subunit beta 9)
- GOLGA8H (golgin A8 family member H)
- ISG20 (interferon stimulated exonuclease gene 20)
- CXCL12 (C-X-C motif chemokine ligand 12)
- PDGFRL (platelet derived growth factor receptor like)
- PRAME (PRAME nuclear receptor transcriptional regulator)
- KLK10 (kallikrein related peptidase 10)
- GPATCH8 (G-patch domain containing 8)
